Organism: Homo sapiens
Source: Harmonizome dataset LINCS L1000 CMAP Signatures of Differentially Expressed Genes for Small Molecules
Set type: small molecule perturbation
Association: gene-small molecule associations by differential expression of gene following small molecule perturbation
Measurement: gene expression by L1000 assay

Increased expression (31):
1060P11.3, ASNS, ASPN, ASS1, BMP4, CBS, CEBPB, CFB, CHRDL1, CYP1B1, EIF4EBP1, EPRS1, GARS1, IGKC, IGL, IGLV2-23, JCHAIN, MTHFD2, MYH11, OLFM4, PCK2, PHGDH, PSAT1, PSPH, PTGIS,
PYCR1, SCN3A, SLC7A1, SLC7A11, XPOT, YARS1

Decreased expression (38):
GJA1, DSP, S100A7, QPCT, HK2, KIT, MAP4K4, S100A9, IL1R2, CDC42, TOB1, MAP7, LYPD3, CD9, FN1, CTSZ, HOXB7, SPRR1A, SFN, FABP7, NRIP3, KRT17, SOSTDC1, EMP1, XIST,
SPRR1B, SERPINA1, SPINK5, APP, TMEM97, ASPH, HOPX, MSH6, CSTA, PEG3, TACSTD2, PI3, HEY1

Gene set: BRD-K93123848_RAF 265_A375_24_h_0.04_um
